Organism: Homo sapiens
Source: Enrichr library Diabetes Perturbations GEO 2022
Set type: genes differentially expressed in disease samples or models against controls
Resource: https://appyters.maayanlab.cloud/#/Gene_Expression_T2D_Signatures

Up-regulated or higher (195):
LPAR4, PCK1, SPHKAP, CD248, GPR149, LEFTY1, PIK3R6, COL26A1, TMEM221, BUB1B-PAK6, ABCD2, FHL5, FAM163B, TRPC5OS, ESPNL, TCF24, SYNDIG1, CYSLTR2, GLDC, IRX1, TRIL, PLCB2, SPATA1, CD180, NDUFC2-KCTD14,
RAB6C, PADI3, PLPPR5, ZNF831, TEKT4, NHLRC4, IQSEC3, FAM13C, PTH1R, MYL7, KLHDC7A, MS4A6A, SFTA2, OPRL1, ANKLE1, STK32B, CSNK2A3, ASPN, LGI2, DOK2, GIMAP1, TMIGD3, C4B_2, IL4, ZFP57,
CEP295NL, SFTPC, VIPR1, TRIM71, P2RY13, TCF21, ADAMTS5, PARVG, RAB3A, IGF1, MNDA, INHBB, TCP11X1, OR2L13, GPSM1, CTAGE8, HRC, VSTM2A, ISX, PTGDR2, FAM135B, CLEC10A, GPR34, SASH3, SNCG,
SIGLEC11, KY, CACNG1, GJA3, ARRDC4, CD244, WFS1, TMEM191C, GPR119, NGB, CCR8, A4GNT, CACNG4, P2RY14, GPER1, PRLHR, CD1D, RXFP3, RNASE6, HLA-DRB5, TMEFF1, ADGRG2, CD300A, TBC1D3D, ATOH7,
PCSK9, F8A3, LRRC53, NHERF4, RGS18, LDB2, HMGCS2, EPHA4, HPCAL4, EPHA8, GPR148, CHRNA1, FOXC2, GPR75-ASB3, FCGR3A, VSIG8, PLPPR4, WDR87, LRRC10B, TMEM86B, FAM43B, NPIPA8, ABCG4, GRAPL, DCST2,
PLCE1, USP26, PDLIM2, TBC1D3H, GSC, RBPJL, GNGT2, UPB1, PWP2, BNIPL, FAM20A, OXGR1, NXPH3, LAG3, HSPB3, ADARB2, CLIC3, CR1, TBC1D10C, TNNI3K, HLA-DMB, CROCC2, PROX2, CD247, HIGD1B,
UPK3A, KCNA5, ADRA2A, SLC14A1, SIGLEC7, GALR1, ASMT, SLC25A34, SLCO2B1, ASIC4, GLP2R, ELAVL3, HAVCR2, JAML, HLA-DRB3, ANO2, FAM151A, TMEM72, PSG3, ADORA3, RIMBP3B, SLC10A6, CIB4, GABRR1, LSP1,
SYNDIG1L, GPBAR1, OR51E1, TREM2, MGARP, NPR3, CD300LB, SIGLEC9, POU6F2, TFAP2E, LINGO3, RIMS4, PNMA3, ITGB7, PSORS1C1, SHISA7, ADGRG4, SLC37A2, COX6A2, KLHL14

Down-regulated or lower (226):
IRAK2, GCNT3, INSL4, DDX3Y, SLC6A14, CCL4L2, NAMPT, SERPINB4, SLAMF1, IL1RN, LTB, IL17C, IL18R1, TRIM67, PTAFR, TNFAIP3, CLNK, ANGPTL7, PRODH, KCNN4, ICAM1, LYN, NFKBIA, GDNF, CD80,
FCRLA, FFAR2, BIRC3, IL7, SERPINB7, CLEC4E, TNFRSF9, GFRA1, MGAM2, CPXM1, SOCS1, POPDC2, KCNA2, CYP1A1, SERPINB3, EIF1AY, BATF3, CBLN3, KRT6B, IDO1, USP9Y, SPX, BPIFA1, ICAM4, CXCL3,
CCL3, DNTT, CD48, EBI3, AMBN, CCL8, CCL2, CXCL5, IER3, PTGS2, TNFSF18, CXCL1, TNFRSF4, C2CD4A, SNCAIP, NKX3-1, BCL2A1, FGR, CD83, MAP3K8, SNPH, VCAM1, CCR7, SELE, TRIM63,
IL1A, SP110, SOD2, NPPC, PLA2G4C, CYP2B6, SLAMF7, IL12B, KDM5D, EREG, FGA, CTAGE6, NLGN4Y, FGB, TNFAIP2, ADGRE1, SLC30A2, SLC19A3, RND1, HCAR2, ZACN, CSF2RB, PI3, NPIPA5, ENTHD1,
CLIC5, MROH5, CXCL8, CCL5, BAALC, IL3RA, TAAR1, MMP12, NNMT, INHBA, CASP4, C2CD4B, ETV7, MOGAT2, SPRR2D, TACR1, SLC5A5, CR1L, PSTPIP2, CASP5, G0S2, IL20, NFAM1, TRAF1, PRG2,
RPS4Y1, TNIP3, SCGB3A1, CCL20, SDR16C5, EHD1, CSF1, IL6, GPR84, PZP, MFSD2A, HS3ST1, ZFY, DDIT4L, TRIM15, GBP1, TSLP, PMP2, HILPDA, ASB2, RHCG, CXCL10, APOL6, MYO1G, KRT6C,
PIM2, GFRA3, TAP1, IBSP, LIF, CCL11, CSF2, DMBT1, SPRR2A, OSM, IL7R, PDPN, GBP3, OAS3, IL23A, STX11, CXCR5, RAD21L1, AQP9, TNFRSF18, IL2RA, KMO, NFKBIZ, KCNN2, PSMB9,
IL15, EXOC3L4, IL18BP, APOL2, IL1B, IL19, SLC26A4, CXCL2, CDH19, CCL4, IP6K3, SLC2A6, JAK3, ICAM5, CFHR3, RELB, DRAM1, GPR37L1, IL24, SLC39A14, ZC3H12A, IL4I1, GADD45B, IL17RB, UTY,
TIFA, TEX29, NCCRP1, FGG, OXTR, PTX3, NFKB2, CD274, BATF2, CSF3, BBC3, IRF1, CCL3L3, HLA-DRB4, NEURL3, CCL1, IL36G, AANAT, CEBPD, TNFSF15, DAPP1, CXCL6, NIPAL4, TNF, MMP10,
S100A3

Set: GSE131320 RuminococcusGnavus 6Hr Hs Islet
Study: GSE131320
